Organism: Homo sapiens
Source: Harmonizome dataset LINCS L1000 CMAP Signatures of Differentially Expressed Genes for Small Molecules
Set type: small molecule perturbation
Association: gene-small molecule associations by differential expression of gene following small molecule perturbation
Measurement: gene expression by L1000 assay

Increased expression (86):
- 1060P11.3
- AAMDC (adipogenesis associated Mth938 domain containing)
- ALAS1 (5'-aminolevulinate synthase 1)
- ASMTL (acetylserotonin O-methyltransferase like)
- ATP2A3 (ATPase sarcoplasmic/endoplasmic reticulum Ca2+ transporting 3)
- ATP6V1D (ATPase H+ transporting V1 subunit D)
- AZGP1 (alpha-2-glycoprotein 1, zinc-binding)
- BIK (BCL2 interacting killer)
- BNIP3L (BCL2 interacting protein 3 like)
- BTG2 (BTG anti-proliferation factor 2)
- CALD1 (caldesmon 1)
- CALR (calreticulin)
- CALU (calumenin)
- CAP1 (cyclase associated actin cytoskeleton regulatory protein 1)
- CD22 (CD22 molecule)
- CD9 (CD9 molecule)
- CEACAM6 (CEA cell adhesion molecule 6)
- CIB1 (calcium and integrin binding 1)
- CITED2 (Cbp/p300 interacting transactivator with ED-rich tail 2)
- CLIC4 (CLIC family member 4)
- COL11A1 (collagen type XI alpha 1 chain)
- DGKA (diacylglycerol kinase alpha)
- ENPP1 (ectonucleotide pyrophosphatase/phosphodiesterase 1)
- EZR (ezrin)
- FADS3 (fatty acid desaturase 3)
- FAM117A (family with sequence similarity 117 member A)
- FDFT1 (farnesyl-diphosphate farnesyltransferase 1)
- FN1 (fibronectin 1)
- FOXO4 (forkhead box O4)
- GAS1 (growth arrest specific 1)
- GLRX (glutaredoxin)
- GNG12 (G protein subunit gamma 12)
- GSDMB (gasdermin B)
- H1-2 (H1.2 linker histone, cluster member)
- HECA (HECA ribonucleoprotein granule regulator)
- HPGD (15-hydroxyprostaglandin dehydrogenase)
- HSPA1A (heat shock protein family A (Hsp70) member 1A)
- IDI1 (isopentenyl-diphosphate delta isomerase 1)
- IFI6 (interferon alpha inducible protein 6)
- IGFBP5 (insulin like growth factor binding protein 5)
- IQGAP1 (IQ motif containing GTPase activating protein 1)
- IQGAP2 (IQ motif containing GTPase activating protein 2)
- ITM2C (integral membrane protein 2C)
- JUN (Jun proto-oncogene, AP-1 transcription factor subunit)
- KDELR3 (KDEL endoplasmic reticulum protein retention receptor 3)
- LBH (LBH regulator of Wnt signaling pathway)
- LITAF (lipopolysaccharide induced TNF factor)
- MAP1LC3B (microtubule associated protein 1 light chain 3 beta)
- MGST3 (microsomal glutathione S-transferase 3)
- MICAL2 (microtubule associated monooxygenase, calponin and LIM domain containing 2)
- MIR22HG (MIR22 host gene)
- MT1X (metallothionein 1X)
- MVP (major vault protein)
- NR4A2 (nuclear receptor subfamily 4 group A member 2)
- NVL (nuclear VCP like)
- OGA (O-GlcNAcase)
- PALLD (palladin, cytoskeletal associated protein)
- PAPSS2 (3'-phosphoadenosine 5'-phosphosulfate synthase 2)
- PBXIP1 (PBX homeobox interacting protein 1)
- PCK1 (phosphoenolpyruvate carboxykinase 1)
- PDP1 (pyruvate dehydrogenase phosphatase catalytic subunit 1)
- PIK3CA (phosphatidylinositol-4,5-bisphosphate 3-kinase catalytic subunit alpha)
- PLA2G15 (phospholipase A2 group XV)
- PLAU (plasminogen activator, urokinase)
- PRKCD (protein kinase C delta)
- PTPN1 (protein tyrosine phosphatase non-receptor type 1)
- RAB11FIP1 (RAB11 family interacting protein 1)
- RAD9A (RAD9 checkpoint clamp component A)
- RAP1GAP (RAP1 GTPase activating protein)
- SCGB1D2 (secretoglobin family 1D member 2)
- SCGB2A2 (secretoglobin family 2A member 2)
- SELENBP1 (selenium binding protein 1)
- SERPINA5 (serpin family A member 5)
- SLC1A1 (solute carrier family 1 member 1)
- SNN (stannin)
- SPINK2 (serine peptidase inhibitor Kazal type 2)
- STK17A (serine/threonine kinase 17a)
- TFF3 (trefoil factor 3)
- TLE4 (TLE family member 4, transcriptional corepressor)
- TUBB2A (tubulin beta 2A class IIa)
- TUFT1 (tuftelin 1)
- TXNIP (thioredoxin interacting protein)
- UCP2 (uncoupling protein 2)
- VNN1 (vanin 1)
- WIPI1 (WD repeat domain, phosphoinositide interacting 1)
- YPEL5 (yippee like 5)

Decreased expression (77):
ALDH3A1, ATF1, BEX1, CA12, CD93, COXFA4L2, CTPS1, DACH1, DKK1, DUT, EBAG9, EXOSC8, FAM216A, FHL1, FOSL1, GAS2, GATAD1, GLUL, GPM6B, GPX2, HEY1, HMGA2, HMGN3, HSD17B11, HSPB8,
IRAK1, KANK1, KEAP1, KRT14, KRT6B, LSM5, MECOM, MET, MRPL15, MTA1, MYH11, MYL6B, MYO5C, NBN, NFKBIA, NOL3, NSMAF, NUP62, OBSL1, PDGFA, PIGP, PKP4, PLBD1, PLK1, PLN,
PRMT1, PUS7, RAD23B, RCAN2, RCC1, RELN, REPIN1, RGS5, RTN1, SENP6, SERPINA1, SFN, SINHCAF, SLC35F2, SLC7A1, SLCO4A1, SMAGP, SMYD2, SPRY2, SYNCRIP, TARBP1, TCERG1, TF, TIMM13, TLCD3A,
TM9SF3, USP22

Gene set: BRD-K69840642_HDAC6 inhibitor ISOX_SW620_6.0_h_10.0_um
